Organism: Mus musculus
Source: BioGRID ORCS
Library: Brie (mouse) (CRISPRn, knockout, Cas9)
Format: Pool, positive and negative selection
Genes scored: 19648
Analysis: MaGeCK
Hit criterion: Score.1 (MAGeCK pos score) < 0.05 AND Score.2 (p-Value) < 0.05 OR Score.4 (MAGeCK neg score) < 0.05 AND Score.5 (p-Value) < 0.05
Study: Fatimah J. Al Khazal (2025)

Hits (2171):
Kmt2d Cbl Gon7 Pid1 Cftr Ajuba Defb38 Clock Rbm3 Rad54l Eml5 Fstl3 Wfdc1 Zfp563 Zfp26 Eif4g2 C2cd5 Dnajb3 Sytl2 Gdf6 Or4c11 Spaca1 Srsf5 Pp2d1 BC107364
Snap29 Trip10 Zfp148 Pdlim3 Btbd9 Scg3 Pef1 Efemp1 Lca5l Nkx3-1 Nxf7 Gykl1 Ets1 Cd207 Or7e170 Capsl Cables2 Mn1 Ankub1 Rnf113a1 Or2t1 Zcchc4 Gdf7 Trim30d Spata31d1c
Tomm5 Hpcal4 Emilin2 Six2 Ammecr1l Faim Or4a74 Igsf1 Clpb Pklr Vmn1r42 Dip2a Lrp10 Ftdc2 Nckap5 Fam227b Cgref1 Snca Depdc1a Pard3 Ifitm6 Dppa2 Prdm16 Ift140 Sumf2
Pkd1 Nfat5 Cbln4 Ankrd44 Eif2ak2 Szt2 Gpr165 Gtpbp1 Rapgef5 Cc2d1b Ahcyl1 Or8b1c Pla2g4e Cib2 Gpr183 Rbpms2 Frat2 Sfxn2 2610008E11Rik Or2b28 Or5bw2 Nkx2-1 Cdc42se2 Cnst Mpg
Or4k45 Fimp1 Or52n2 Trim27 Iftap Thyn1 Atoh8 Or2ad1 Fam111a Phf11b Stxbp2 Or8k37 Ccdc92b Lig3 Or4f60 Klhl7 Ehbp1l1 Tmem203 Slc25a18 Ppp2r3c Veph1 Or51b4 Inka1 6820408C15Rik Stimate
Slc22a8 Prss3b Arhgap33 Lmna Xpnpep2 Col5a1 Ate1 Klhdc7a Fbxl22 Slc6a20a Evi2b Or10w1 Zfp865 Brwd3 B4galt3 Pnliprp2 Msl1 Tacc2 Vmn1r157 Rab3gap2 Palb2 Hcar2 Or2ag13 Ephx2 Gm4567
Defb45 Fam53b Igf2bp2 Tnnt2 Ndst1 Zfp275 Fcer2a Cacng1 Brix1 Anln Bpifb6 Cebpe Pjvk Fbxl13 Tagln2 Niban2 Diaph3 Gigyf2 G6pd2 Or2t6 Nphs2 Or8k35 Specc1 Ddx39b Prr14
Rabep1 Ccdc60 Rassf8 Ms4a10 Tra2b Arhgap32 Gm3415 Tor1a Ttc39a Gabra2 Cpb2 Hsd3b7 Maoa Rbm43 Defb8 Slain1 Sntg2 Saal1 Arhgap4 Stard3 Atp13a2 Gm5111 H2bc1 Eda Siglecl2
Sema4g Rpl22l1 Zfp882 Nicol1 Cdkn2b Clip4 Nutm2 Dnmt3a Lrch2 Trpv5 Slc15a5 Or7e173 Tcf7l2 Dusp21 Tbx3 Dhx32 Nfkb2 Mocs1 Prep Sccpdh Tle3 Top6bl Zfp346 Slc12a4 Prlhr
Lypd6 Acyp2 Mfsd2a Ppt2 Mapk1ip1 Artn Snx30 Oprd1 Frrs1l Prkcb Arid5b Fcrla Epsti1 Hilpda Cyb561 Vmn1r104 S100a8 Or10j7 Lpar3 Rmc1 Kcnq5 Slc9c1 Cplx1 Emd Tbx22
Atp2b2 Map10 Map7d3 Ccdc121rt3 Tnrc18 Fgd2 Ush1c Sec22a Pon1 Ccnb3 Mea1 Slc37a2 Prrg3 Kctd3 Cdyl Chd2 Rps7 Cep89 Ndufa9 Pi4k2b Ccdc9b Ms4a1 1700019A02Rik Eci1 Fchsd2
Comtd1 Or2a56 Slc46a1 Chst3 Senp5 Usp10 Rras Pcbd1 Grap2 1700066M21Rik Hnrnph1 Golt1a Tanc2 Echdc1 Scarf1 Tmem53 Cntnap5b Lpp Or12k7 Pcdha8 Tmem80 Fam43b Prdx1 Prr36 Myd88
Cep170b Lox Plekhg4 Pdxk Prox2 Speer4e2 Paxbp1 Gm9 Zfp580 Slc25a34 Tmem258 Ly6g6c Lonrf2 Asb5 Zfp697 Sytl1 Zfp787 Tmem200b Kbtbd4 Tyw3 Ptprr Frrs1 Gpr155 Abca6 Luzp1
Samtor Ppp4r4 Cdo1 Stc1 Neil1 Vmn1r197 Ager Ermap Wipf3 Arl4c Gtsf1 Them7 Dscam Tsc22d2 Reg2 Antxr1 Cfap144 Lypd10 Crhr1 Csnk2b Slc10a6 Cmtr1 Cldn7 Nfib Myot
Crebbp Kcnj6 Rbck1 Hsd11b2 Timm23 Or5as1 Khdrbs3 Wdpcp Gid8 Rab17 Ifngr1 Igtp Hesx1 Pacsin1 Mucl2 Gzme Ube2j1 Zfp318 Asf1a Prss35 Zfp985 Lsm6 Pla2g4f Mbl2 Ucn2
Rit1 Rab35 Mif Vmn2r88 Ngfr 4930519G04Rik Napsa Ggcx Tspoap1 Fignl1 Plcb3 Gal Dcbld2 Cyp2f2 Foxn4 Tmod3 Dnpep Ntan1 Bex1 Gm5148 Tspan5 Hgfac Pcnt Sdr42e1 Calm5
Tas2r114 Tmem260 Fancg Nsun2 Cmtm4 Or7a42 Klhl24 Tmem79 Ctdsp2 Swsap1 Tbx5 Tbata Prkacb Gpr141b Or4f14b Or1e17 Samt3 Tmem43 Eef1g Slc6a6 Phex Mgat5 Rdh1 Lrrc52 Mprip
Igbp1b Zfp281 Ppp1ca Tmem219 Pde7b Ltn1 Skint8 Cldn10 Crebl2 Slc5a9 Cep104 Aida Saxo1 Ptrh2 Birc2 Synj2bp Hibadh Kif3b Kpna4 Or10al3 Dsp Dmrt3 Dse Rps3 Ralgapb
Ccl8 Adprm Or4c126 Srsf19 Rufy3 Spint4 Rem2 Oas1a Xk Sh3bgrl3 Mamdc2 Grm2 Ccdc73 Nedd8 Slc39a7 Pkp3 Ptgir Or4f53 Mdp1 Dxo Stk26 Ccdc27 Arhgef37 Asah2 Ccdc175
Ugt1a9 Spink6 Tcstv5a Cdc42bpb Nlrp10 Rimbp3 Ap3b1 Or5aq6 Nhlrc4 Mrgpre Jade3 Gpr137c Mfhas1 Arhgef3 Pla2r1 Acp4 Sstr1 Tctn1 Ccl21b Or4k35 Tyw2 Cyp4f16 Tor2a Gpm6a Zfp11
Khdrbs1 Pitpnm1 Apoc2 Zfp454 Ubb Klhl3 Syne1 Efs Rmnd1 Egln3 Serinc1 A2ml1 Bbs7 Gm3500 Sall3 Tmem127 Krtap10-33 Pusl1 Or8b56 Padi6 Ciapin1 Ms4a20 Susd6 Chmp5 Wdr38
Slc10a4 Clmp Eola1 Slc30a6 Or8k39 Clec4a4 Plpp6 Rasef Cpne2 Phf20l1 Slc34a3 Cps1 Or52z12 Nectin3 Tchh Lurap1l Tbc1d1 Trim25 Axl Pkp4 Gimap5 Ccpg1 Relt Casp12 Or4f57
Mtnap1 Or13p10 Epcip Pitx2 Prr30 Ppfibp1 Brk1 Mlxipl Gls Ghrl Hebp1 Camsap3 Prpf4b Il19 Sult2a8 Klhl36 Pdcd2 Abhd6 Zfp641 Cuta Polr3e Or1o3 Dmbt1 Clec1b Bmpr1a
Kdm7a Lipn Plvap Grpel2 Ccdc185 Ifi214 Asic4 Nwd1 Barhl1 Col9a2 St3gal6 Or5w18 Pik3cd Tc2n Serpina3a Slc35e3 Slc34a1 Cfap90 Fam78a Rgs14 Igsf9 Ptpn23 Peli3 Acaa1b Mab21l3
Cops2 Stk33 Ptgr3 Psat1 Fubp1 Sec24c Pbp2 Nppa Cd300lf Abca16 Pin1 Foxn1 Trim66 Dennd1b Fbxw22 Marcksl1 Poll Smyd5 Gpr35 Msmb Slco2b1 Csnk1g2 Or10a49 Nhsl1 Mtfp1
Adk Triobp Ppp1r3a Tfr2 Tmt1a3 Klrh1 Ints2 Prrc2a Ngb Gpbp1 Actn1 Mfsd1 Edar Dnai2 Rab31 Usp22 Tnfrsf22 Notch2 Lgi4 Ipo4 Ccdc202 Nrxn2 Fcsk Olfml2b Rab4b
Sult1e1 Tgfb3 Npy Lct Vmn1r178 Hs2st1 Gan Prcc Tmprss5 Map2k5 Ccdc88c Sap25 Irgm2 Smcr8 Or10ad1c Phpt1 Rtn2 Cul5 Aoah Cacna1e Rims3 Zim1 Mc1r Soat2 Tpp1
Pira1 Ip6k1 Pld6 Or51r1 Pcdhb12 Cblif Tgfbrap1 Dnajc5b Vmn1r41 Polr3gl Pdcd6 Myo5b Rnf2 Krtap10-34 Ddt Zfp94 D16Ertd472e Pfkm Map4k3 Zfp202 Or13j1 Sspn Wnt5a Tll1 Arhgef25
Ppp3cb Cpt1b Meaf6 Lypd4 Dleu7 Icmt Grb10 Cfap157 Slc47a1 Amy2a2 Asb8 Dio2 Colec10 Lcmt2 Or51e1 Or4z4 BC048671 Slc9a5 Cadm2 Minpp1 Or8s10 P2rx4 Lemd3 Or2av9 Igfl3
Ofd1 Sptan1 Pex2 Bbs5 Or7g29 Il2rb Heatr5a Otop2 Il1rn Gtpbp2 Prickle3 Ppih Zfp770 Invs Rps19bp1 Heatr1 Zmynd12 Dact3 Gtf3c3 Deptor Clec4b1 2510009E07Rik Cfap44 Unc45b Gsx2
H2ap Sclt1 Vmn2r58 Fam168b Sav1 Fbrsl1 Zfp488 Ptprt Ferry3 Cyp2t4 Trim41 Tex261 Atp9a Vgll4 Ccdc71l Vmn2r2 Cstdc5 Bicc1 Tmem161a Ehbp1 Cracr2b Mpv17l Cd300ld Sik2 Ap2s1
Or13a17 Trp53bp2 Fasl Tcf3 Crem Pde4b Wdr35 Npr1 Alyreffm4 Kifc3 Zfp457 Galc Slc35d2 Samt1d Lpar6 Myo10 AY761185 Sox10 Spata31e2 Ppp1r12b Patj H1f3 Helz Thumpd2 Avpr1a
Ccdc28a Pcdhac1 Cxcr6 Lynx1 Rhox13 Cldnd1 Ly6m Ptpn12 Shc2 Kics2 Vmn1r200 Selenoi Spock3 Sack1b Tspyl2 Mtmr7 Dppa1 Or11m3 Entpd4 Tm9sf4 Rhbdd1 Nefh Rps6kc1 Srpx2 Npat
Coxfa4l3 Hacl1 Rnf121 Lama4 Rhox4e Btbd2 Pdpn Prrg2 Ccr3 Dcakd Prox1 Reg4 Rbpms Micall2 Kcnip2 Dlat 4930571K23Rik Edaradd Pcsk2 Best1 Asph Lmod3 Zdhhc16 Gmnc Hnrnph3
Ppp2r5c Cacng3 Rgs17 Gpc4 Kcnip1 Ppp1r14b Vmn1r13 Mgat4e Mier1 Efcab6 Clrn2 Rnf130 Coprs Or5ak24 Adtrp Glb1 Grid2 Lman2 Plekhs1 Polr3d Fgf12 Tmem254 Slc16a8 Rad21l Mroh7
Stard4 Cacna2d4 Syn2 Taf7l2 Myt1 Tdpoz3 Polm Camsap2 Lrrc41 Rfx7 Bmx Ttc39c Mbd3 Slc13a2 Or9g8 Rbmyf2 Or5ac20 Exosc8 Dock9 Fam131b Gng5 Pdgfc Hapstr1 Adad2 Iqcf5
Marchf7 Zfhx3 Slxl1 Arhgef33 Mccc1 Adh7 Nme5 Ccdc63 Serpine3 Tut4 Slc22a20 Iqgap1 Dyrk3 Cd163 Vps33b Zcchc18 Ubr7 Nxnl1 Mroh6 Azi2 Atp11a Nt5c1b Rundc1 Lats1 Cdkn2aip
9930012K11Rik Dnah7b Vat1 Bola1 Pramel12 Cd209g Mansc1 Usp40 Fgd6 Scyl2 Asb2 Alpl Serp2 Ptpdc1 Lvrn Cd244a Tspan31 Slc61a1 Hoxa5 Elfn1 Itprip Cpn2 Fmo5 Xaf1 Ppp4r1
Vstm4 E2f8 Fkbp3 Fads2b Slc52a2 6330409D20Rik Serpini1 Kcnu1 Cdnf Fbxo10 Prmt5 Wdr64 Zfp78 Ptgdr2 Whr1 Moxd1 Naf1 Ell2 Tm4sf19 1700012B07Rik Phf6 P4ha2 Tmpo Dalrd3 Tmprss11g
Ccdc80 Npbwr1 Kcne3 Rock1 Odaph Smim20 Lrrn4cl Adig Rnf185 Stk24 Osgin1 Tmem220 Dynlt4 Fkbp6 Lcp2 Prkcsh 4933405L10Rik Pramel24 Tspan6 Or6c205 Pcdhga11 Aadat Cited2 Dbf4 Hr
Adam10 Col11a1 Brms1l Irag1 Nol6 Otulin Dennd2b B3gnt5 Rundc3b Map3k2 Aaas Tmem120a Or4a27 Npr3 Gimd1 Slc45a3 Slc67a2 Mre11a Gnb2 Vmn2r87 Or1j17 Onecut2 Lim2 Or10q3 Frmd3
Cd209f Gas2 Cyp7b1 Snrnp70 Pclo Flrt2 Fads2 Col10a1 Dennd1a Rcan3 Myl1 Nle1 Smok2b Ctla2a Ube2f Lsm8 Btn2a2 Rpl4 Hars1 Eif2s3x Rps10 Dhx8 Cenpw Polr2g Plk1
Usp25 Or8k17 Rps27a 2310061I04Rik Prkcd Etf1 Poc5 Pold2 Rrp7a Cct5 Cenpo Polr3f Vmn1r112 9030624G23Rik Cdc20 Polr2i Uxt Lztr1 Usp39 Rps23 Psmc5 Nop58 Wdr33 Tuba1b Smg6
Fbxo5 Eif1ad8 Cul2 Nup93 Psmc4 Ogdh Ndufa3 Atp5me Ugt1a6b Blk Chd8 Ero1b Cdon Vmn1r122 Mtrf1l Llph Ensa Capstert Tnni1 Cenph Ndufs1 Rpl3 5031410I06Rik Imp3 Nsmce4a
Thap11 Fbxw8 Rpl3l Defb18 Vmn1r63 Foxn3 Klk1b5 Tppp Lmf1 Kdm1a Sdhc Vmn2r53 Esf1 Map3k13 Or2y1 Or10h1 Hus1b Polr1e Btbd35f28 Plscr4 Ppwd1 Tceanc2 Cab39 Ppp1r15b Ankle2
Plekhh1 Dusp19 Shisa8 Gcm2 Scaf1 Rln1 Or12k5 Cracdl Zfp945 Praf2 Zscan2 Tceal6 Vim Ppm1b Gpatch4 Gmpr2 Eral1 Slco6c1 Coa3 Dcaf15 Nxph3 Cdk5rap2 Alg3 Dnttip1 Ubtf
Capn6 Morc3 Phkg1 Hcfc1 Dnm2 Obp2b Or5m10b Lims2 Gm8267 Dynll2 Spag16 Fbxo25 H3c7 Tmed1 Ugt1a7c Vmn1r151 Oxa1l Or10ag54 Ciao3 Trib1 Slc22a2 Rhoa Chek2 Zscan10 Amn
Zzz3 C2 Prl2c1 Ewsr1 Naa25 Anks6 Lce1a1 Lrrc55 Pcdhb15 Rilpl2 Ilrun H3c11 Uba7 Dnajc3 Tedc2 Or6b2 Septin3 Zfp688 Crebzf Aggf1 St8sia5 Nfyc Nek7 Gm15114 Lhx9
Slc35b3 Or9g4 Trhr Or5an1c Psmb4 Epg5 Alas1 Pias3 Samd5 Slc66a1 Hdac8 Or2a5 Dbr1 Repin1 Plekha3 Rpl39l Mcm3 Amy1 Slc38a9 Gsdmc Krtap9-3 Minar2 Glmn Bean1 Chtf8
Hs3st5 Trim21 Fam170a Defa28 Fis1 Chmp3 Timm13 Tgfbr2 Mapre1 Des Gins4 St18 Tas2r113 Ucma Morf4l1 Omt2a H2ac24 Gdi2 Rnasek Zfp24 Trim28 Fgb Pdpr Prkcg Crygc
Vmn1r128 Dynlt2a3 Mmp7 Plg Prmt1 Nfix Foxl1 Ppp5c Or2y17 Fbf1 Lrcol1 Gstm5 H2ac10 Or51aa2 Ntmt2 H2-DMb1 Lamp3 Slc38a12 Mars2 Cel Ccl17 Mrps27 Glt8d2 Atp23 Hmmr
Efcab15 Pigyl Oxct2a Rabif Scfd1 H4c4 Or5b118 Mc4r Or2ag20 Dkk2 Vmn2r31 Lhfpl6 Scap Tmem132b Tmem255a Rangap1 Actc1 Ptbp2 Tacc3 Ttyh2 Bpgm Wnt9a H2aj Arrdc2 Psen2
Calm1 Cbfb Eif6 Tspan13 Rrs1 Or52e8b Stard8 Mrpl55 Nsun7 H2ac22 Ptrh1 Or52h2 Vmn2r110 Med21 Bicdl2 Slc35d3 Prr27 Cda Cds2 Safb Dynlrb1 Cldn19 Zmynd19 Myh4 Appl1
Vcan Zfp966 Rps28 Cavin4 Arhgap29 Il2rg Gm2012 Commd10 Slc23a3 Defb2 4933405O20Rik Scgb1b3 Hspa9 Arsb Trim42 Zfas1 Triap1 Dyrk1a Ttk Noazfp Fam209 Ccl27b Bhmt2 D630003M21Rik Il18r1
Acsm2 Erlin2 Sly Nfu1 Txlng Krtap4-1 Rbx1 Ubr3 Atpaf1 Pnn Sepsecs Rab4a Foxb2 Lyar Met Med22 Klhl21 H4c8 B4galt2 Nt5c3 Secisbp2l Smim17 Fbxo34 Garin1b Nop16
Rpp25 Tnip2 Casd1 Rps6ka3 Spsb4 Gabbr1 Klhl10 Rps4x Ppp2r2a Scgb2b2 Ptpre Polr2m Or6c76 Dusp7 Tmem164 Pcyt1a Tsc1 Smyd3 Vps50 Prkrip1 Ldhal6b Mpv17l2 Psenen Dync1i1 Sertm1
Fhad1 Or2a20 Ndufaf8 Hoxa1 C1qc Mettl13 Cdc25a Camkk1 Ube2v1 Nol7 Cwf19l2 Fbxo46 U2surp Tmem160 Gnai1 Ogt Dlc1 Actr3 H2ac6 Nrf1 4933411K16Rik Klf11 Atg14 Cald1 Cyp3a25
Mmp8 Prl7a2 Ms4a19 Mrps14 Galntl5 Uqcrfs1 Gba1 3830403N18Rik Arl6ip4 Zfp759 Vmn2r109 Hnrnpf Or10ak8 Senp1 Rars2 Zfp628 Fhod3 Mims1 Gm10439 Polg Ska3 Klri2 Cfap69 Vmn1r159 Shank1
Insyn1 Ehmt2 Kbtbd8 Ddx28 Slc9a2 Gtf2h4 Pcdh15 Slc39a2 Rab7 Tinagl1 Potefam3a Supt6 Kmt2a Cdc50a Vmn2r40 Mau2 C1qtnf1 Ddx23 Uqcc3 Gcfc2 Isca1 Vps51 Cdk7 Wfdc6b Fosl1
Vmn1r15 Icam1 Acss1 Mrto4 Myrf Rpl21 Hdgfl1 Pprc1 Ccn2 Eif4a2 Acer3 Mrpl27 Pdzph1 Ascl3 Lrriq3 Idh3a Enoph1 Vmn1r138 Tiam2 Smarcd3 Igfbp5 Sntb2 Utp4 Gfm1 H2ac8
Tango6 Vmn1r211 Rrp1b Htatsf1 Slc7a14 Adamts18 Lmnb1 Or6k2 Shld1 Uri1 Polr1g Or11l3 Zfp397 Hhla1 H2ac23 Zfp143 Mms19 Npc1l1 Prune1 Nuf2 Tbca Cyp2a22 Dvl3 Cyb561a3 Il13ra1
H4c18 Fitm2 Ccdc47 Snx12 Trpc6 Eme1 Tmem41b Relb Gm14632 Pinx1 Xiap Rspo4 Btbd17 Lcor Vmn2r100 Rpl37 Tmem70 Arf3 Brinp3 Peg10 Defb41 Bivm Calm3 Gemin8 Cd80
Tmem87b Gm4836 Acat3 Bgn Myl7 Pwp2 Or2a7 Slc6a19 Or3a1d Tdh Mmp27 Vnn1 Ramac Mmp17 Cdkn2a Myl12b Mical1 Tada2a Gpr162 Nelfe Col15a1 Trip11 Nelfa Dnah8 Slc26a4
Abcc10 Crkl Alyref Pramel6 Myct1 A1cf Abcb1a Prdx3 Krtap31-3 St6galnac5 Tefm Nr4a1 Doc2b Sars1 Or8k30 Dppa5a Sfswap Psmc6 Timm22 Ndrg1 Mbd4 Srpk2 Klrc1 Sdhaf4 Atp6ap2
Dcun1d1 Speg Arid4a B3gat2 Dph6 Ppp1r11 Or8j3b Pglyrp1 Klhl38 Ablim3 Stx19 Cep43 Pabpc6 Or52b3 Cnfn Fau Klhdc3 Lrrc7 Tbpl2 Slc35a2 Zfp385b Pagr1a Rpl36 Ttc4 Mapkbp1
Nek3 Psmc1 Pi4ka Mief1 Trappc2l Disp2 Klhl23 Mrgprh Hsd3b3 Ddx59 Lama1 Fam50a Magix Timm44 Rmi2 Tmprss11e 1110059E24Rik Tmprss11c Afmid Trpm2 Parpbp Stmn4 Rtel1 Krtap5-5 Kcnb1
Tlcd1 Col4a1 Zfp995 Rnf146 Slc39a6 1810065E05Rik Atxn2l Ei24 Bag3 Aip Krt5 Rnf113a2 Vmn2r60 Nsun4 Ddx21 Psmc3ip Kl Ubl3 Ccnk Trpc3 H2ac20 Top2a Bscl2 Dut Rapgef1
Or13c7d Chchd3 Stag2 Oasl1 Prss48 Tyms Tuba1a Ywhag Nsmce2 Ubr2 Psmd7 Tmem186 Tnfrsf12a Zwint Xkrx Ift27 Pwwp4c Nup98 Raly Nup205 Ebag9 Alg2 Gfer Cylc1 Chst13
Lypd9 Elavl1 Trmt6 Fbln2 Fryl Drd2 Nlrp9c Chrac1 Foxl2 Or4f54 Cd209d Polr1h Trrap Lyn Cfap65 Mtr Letm1 Cog7 Nkrf Tmed10 Ssr4 Agl Mrps5 Apoc4 Dact2
Ypel3 Picalm Cmip Psmd11 Serpinb11 Lman1 Vmn1r79 Trim16 Stx5a 4921517D22Rik Sox1 Or2a54 Vmn2r46 Chrna6 Rpp38 Tmem98 Mmp21 Slc26a1 Senp8 Sbno1 Sowahc H2-T23 Vmn1r167 Snrpn Cdc20b
Cox5b Nufip2 Gm14137 Rbbp6 Klk7 Gna13 Bcap31 Mrps7 Zmiz2 Tmem221 Zfp967 Gpc6 Dpagt1 Vmn1r120 Slc6a11 Ric1 Ly6g6f Mrps25 Smad3 Pm20d1 Tonsl Mief2 Vpreb3 Stk40 Ran
Ccm2 Tmem121b Ogn Las1l Rps18 Supt20 Or4k52 Dip2c Twist2 Kctd14 Coq6 Lurap1 Prpf6 Med29 Lyl1 Plpp5 Pdcd2l Or51b6 Ppp1r2 Reps2 Crygd Acd Cpsf3 Chchd4 Exosc4
Snupn Pdrg1 Cdc6 Zfp112 Tada3 Rhag Hsd17b10 Cxxc1 Zfp981 Capn7 Capn15 Pax2 A430033K04Rik Prss54 Atp6v1a Ctnnb1 Ift25 Clec4n Fmo4 Zfp593 Gtf2b Dhx33 Ube4a Naa38 Nsmce1
Snx29 Trabd2b Cdk13 Commd5 Macroh2a1 Rnaset2a Glra1 Pla2g6 Pllp Gm6902 Ikbkb Egfr Pramel60 Cops9 Vmn2r113 Myl6 Rps5 Brap Krtap16-1 Mapk8ip3 Ahcy Ddhd2 Sirpa Ddx56 Eif2a
Ap1m2 Lsm10 Mis18a Naip1 Gstm4 Slitrk3 Idi2 Plekhh2 Timm17a Polr2a Aph1a Krr1 Cdk5rap3 Plod3 Rpl10 Tex19.2 Vmn1r229 Klra4 Dhx29 Or51b17 Nfya Rhoq Zfp868 Mrpl12 Hepacam2
Atl2 Zfp934 Bicra Aars1 Pdpk1 Sf3a3 Irf3 E330034G19Rik Hexim2 Pik3ap1 Qtrt2 Rbm19 Ssxb1 Ankrd13d Gmnn Smc3 Srp72 Phyhd1 Zfp781a Creb3l4 Hectd4 Gm16451 Trappc4 Btbd35f11 Ccnl1
Cyp2j11 Or1e33 Mrps24 Mfap1b Gins2 Apba1 Mrps9 2610528J11Rik Ttc33 Pnldc1 Pbx4 Rdh8 Or2r2 Cmss1 Ifitm2 Nudcd2 Prkx Or4p20 Cd164l2 Fbxo21 Pomk Phf23 Alg13 Smad4 Svbp
Rhbdl2 Amd1 Rpl28 Slc2a12 Riok1 Slc22a5 Slc25a29 Or5p53 Mlkl Akirin2 Med17 Bap1 Abcb6 Anks4b Slc35f5 Ahdc1 Dctn4 Nkiras2 Coq5 H3c13 Det1 Tubb5 Ubr5 Tm4sf20 Ythdc1
Ddost Mphosph6 Zfp629 Gm5934 Vmn1r225 Srp19 Sytl5 Psma7 Atp5pd Olfml3 Wdr83 Mr1 Tfb2m Nudt14 Ep400 Prag1 Odf2l Sack1c Fndc1 Mcts1 Spry4 Cdh15 Zfp709 Yju2 Nck1
Ifna7 Meltf Crot Pdss2 Ppp2r1a Kat14 Vmn1r257 Cep295 Hcls1 Cct2 Vmn1r91 Coa5 Vmn2r96 Lrrc34 Smco4 Atp5po Ccser1 Micos13 Vmn2r47 Ube2j2 Creld2 Cpn1 Rfc4 Vmn2r115 Tox4
Or5ac15 H3c14 Gtf2e1 Pamr1 Smim10l1 Alg9 Gm13271 Dmd Pex5l Zfp213 Vmn2r68 Dhx30 Epha4 Or2y8 Nip7 Tex36 Prr32 Il5 Fbxl16 Cdk6 Irak4 Ndufb6 Mrpl34 Vhl Pkn3
Exosc10 Smpdl3b Fzd6 Dis3l Map1b Mat2a Alg12 Or9a4 Mcl1 Gtf2a2 Cenpu Polr1c Rtl9 Hikeshi Vmn1r58 Twnk Gsdma Sytl3 Cys1 Vmn1r143 Mtpap Or9i14 Bcl7b Rpap1 Mylk4
Cenpa Slc7a6os Mbd2 Tmc7 Rbm27 Asb13 Lsm3 Diablo Mfap3l Exoc6 Krt76 Urb1 Slc37a3 Nsf Npnt 1700020N15Rik Rftn2 Srcap Corin Wac Mocs3 Gfpt2 Tmem68 Ubl5 Polr2b
Eif4e1b Cdc45 Vrtn Gm5622 Prepl Fthl17c Gal3st2b Atp6v0e2 Taf6l Sf3b3 Supt16 Rad21 Nelfb Epb41l4a Gm4297 Alg1 Pam16 Mrpl28 Prg3 Tsen2 Or10ak16 Rasa3 Gm1604b Pum1 Ppil1
Thoc5 Mrpl49 Adat1 Naa35 Arl14 Dtymk Btnl9 Ccdc85a Zcchc12 Tada1 Nhlrc2 Smarca4 Vmn1r238 Lamc2 Ifna11 Med30 Krtap4-8 Sf3a2 Utp6 Trim68 Ttc1 Insyn2a Cntnap5a Man1b1 Tada2b
H2bc22 Flacc1 Tial1 Mars1 Cdh2 Esd Plekho1 Heatr3 Pacrg Dynlt1a Pias2 Wdr82 Fpr1 Elp5 Ctcf Myh11 Srsf1 Carm1 Polr1d Vmn2r102 Pten C1qbp Fgfr2 Gm13277 Nlrp9a
Sgf29 Mis18bp1 Atg9a Itgb1 Amotl2 Nf1 Med19 Gzf1 Taf5l Gm10413 Med24 Cop1 Slc16a1 Med15 Pdcd10 Ube2m Nf2 H2bc11 Slc10a7 Med12 Med10

Screen: Cell-essential genes in a Sdhb mutant background in imCC
A genome-wide CRISPR screen was carried out in immortalized mouse chromaffin cells  to identify potential therapeutic targets for  succinate dehydrogenase (SDH)-deficient paraganglioma and pheochromocytoma (PPGL).
Cells: imCC (Immortal mouse chromaffin cells)
Setup: Timecourse, 10 Doublings
Phenotype: cell viability
